Set: BRD-K57169635_dacomitinib_HCC515_24_h_0.04_um
Species: Homo sapiens
Database: Harmonizome dataset LINCS L1000 CMAP Signatures of Differentially Expressed Genes for Small Molecules
Set type: small molecule perturbation
Association: gene-small molecule associations by differential expression of gene following small molecule perturbation
Measurement: gene expression by L1000 assay

Increased expression (45):
CA12 AOPEP ASPN NQO1 JAG1 PDZK1 NEAT1 FXYD2 TNFAIP2 CHAC1 COBLL1 DMTF1 KRT19 NOTCH1 ZNF91 CDH1 DDC BAD BHLHE41 CXCL5 ELF3 KDELR3 TRIM29 AKR1C2 H2AC6
LOC100505650 TMEM47 IRS2 TLR4 AKR1C1 SULT1C2 BHMT2 DEFB1 NNMT 1060P11.3 AKR1C3 PXDN CAPN1 F13A1 CLDN10 WFDC2 RPS4Y1 S100P PIR FNBP1L

Decreased expression (58):
AADAC, ADAMTS5, AKAP12, ALDH1A2, ALDH1A3, AREG, CAV1, CCN1, CHIC2, CLC, CRYBG1, DUSP6, EIF4G1, EIF5A, EMP3, ETV1, ETV5, FOSL1, GNG12, GSDME, HBEGF, HK2, IER3, KCNMA1, LGALS1,
MAFF, MAN1C1, MCL1, MT1E, NFIB, NIBAN1, NPTX1, NT5E, PHLDA1, PHLDA2, PLAC8, PLK1, PRG2, PTPRZ1, RAB20, RAD23B, RBP1, RGS2, SFRP1, SLC16A3, SLC27A3, SOX9, SPRED2, SPRY2, SPTBN1,
SRPX, STK17A, TGFBI, TM9SF3, TNFRSF12A, UGCG, VDAC1, YME1L1
